Organism: Homo sapiens
Source: Enrichr library RNAseq Automatic GEO Signatures Human
Set type: genes differentially expressed between conditions of a GEO RNA-seq study

Up-regulated or higher (250):
PCDH10 CACNA2D2 DHPS SLC25A6 CNOT1 CPEB2 SRSF12 NALF2 MXD4 RNF122 DUSP4 NID2 NDUFB10 PLCXD1 HAND1 NUDT11 HLA-DPA1 CPS1 ZNF726 PTCHD1 KATNB1 FAT3 FOXA1 KIF13A SEPHS2
RASGEF1B TNK1 CACNA1C IDS FHOD1 RAB11FIP4 TLN2 ZNF589 GRID1 PKIA SYAP1 SLCO3A1 TUBA1A GOLGA2P7 EBF3 ROBO2 CCDC57 SNX22 NFYA SLC35F1 HEY1 AKAP17A FLRT2 KCNS3 PTPRU
MED24 PLXDC2 KHNYN PUDP ZNF263 EFNB3 EPHB6 LDLRAD4 ADAMTS17 HOXB9 TEX9 MAP1LC3B MAN1A1 HSBP1 SCN5A GDF7 GPRIN3 JRK RIMKLA ZKSCAN2 ZNF528 LGR5 ENPP2 PNMA2 POU3F2
MYC PCDHB2 ZNF232 CELF2 NEFL FOXRED2 MAGED2 SOCS2 LINGO1 CCND1 NEXMIF GAS7 PLEKHA1 EEIG2 CRTAP HIRIP3 CCBE1 MSN PRKAG2 BCOR PPP2R2C POLR3E TSC22D1 PAX1 SOX11
ST3GAL1 PDK2 LDB1 TRABD2B ATP2B3 EXOC4 NELL2 FHAD1 SDK2 ZNF521 ZNF704 RTN4RL1 KLHL29 PSMD7 NETO2 KCNQ2 MLLT11 BSN LRRC41 ZNF354A AHRR KIF5C CDK16 BSDC1 SFRP1
EBF2 RBBP7 MYRF XKR8 KDM1B ADAMTS9 ZNF502 ZBED1 SULF1 H3-3B ELL3 GNAL PLEKHG4 BRME1 MMP16 CPNE2 TMOD2 MAP3K15 RFX7 RNF152 DPYSL2 SHISAL1 SOX12 PROX1 LAMC3
SEMA6A CMTM3 AP1S2 BEND4 COL6A1 ADAMTS2 FOXF2 ADARB2 BEND5 CCND2 CHTOP KDM3A PNRC1 TRIB2 TXLNG BAP1 MANEAL SQLE EDA ATP6V0A1 RPL36AL ZNF141 CXXC4 WDR48 SNCA
NRN1 FOXI3 VPS4A DTX4 PIK3R3 CDYL2 STAMBP NCOR1 IGDCC3 PPP1R9B BTNL9 CHRM3 CSTF2T LONRF2 ARRB2 STS CTNNA3 ZNF32 TSPYL1 ZHX2 ADAM11 RBPJ GABRQ EMILIN3 EXOSC6
RAB40B RHBDL3 LRATD2 NOL4 UBQLN4 BACE2 PAK3 KLHL25 PRAME SULF2 PDE10A SPOCK1 MTSS1 RFX5 SNAI2 KDM4A PRDM16 DNAAF3 TSHZ3 UNCX RORA SERPINE2 ACVR2B SMARCE1 VARS2
ONECUT2 PXDN TRIB1 SLC8A1 SBK1 DDIT4 DYRK1B LRP2 GINS2 VPS28 PLD6 IGSF3 GFRA1 B4GALNT1 CD99 TMEM74B SLC16A2 PRTG BRSK2 FLT4 SOX4 CNTNAP2 MED14 LZTS1 SERTAD4

Down-regulated or lower (250):
PCDH7 TMSB4X AP2M1 PSMC2 ARHGEF39 PPP1R13B ESYT3 ORC5 GMPS SLC25A13 SALL4 SKAP2 MRPS22 AACS CD9 PIK3R4 NSA2 NPNT USP13 ATP11B SPARC RMP64 BST2 DMRTA1 IPO11
RECK MCCC1 ACSS3 DTX3L NMI SRPK2 GRHPR MBNL1 UMPS TOMM70 CYB561A3 TECPR2 DHX36 HTATIP2 TXNRD3 GPD2 NDUFB4 KMT2E ASS1 ADGRG6 AIFM2 COPS6 POLQ PRSS23 DEPDC1B
CCNH ALCAM GLI3 TIMMDC1 ATG3 IFITM3 SENP2 RND2 CDV3 ECT2 CD47 UBA5 OPTN ARF3 RDX ALDH1A2 EIF2A ASF1B PUS7 NIBAN1 CTSZ ALPK3 BTF3 RP11-159J3.1 EIF3M
SHROOM3 NUDT16 FBXO34 ASRGL1 SMC4 CAV1 SCRN1 TAF7L ANK1 HOMER1 ZDHHC23 MRPL47 PSMD2 OAS3 ACAD11 RPL24 LRRC58 FBXO45 GALNT6 PPP2R5E SDHD NMD3 CPNE1 CTNNA1 MCCC2
PCCB TPCN1 CCDC80 LAMA4 LSG1 IGFBP7 TMEM167A DNAJC2 NDUFB5 COX17 FTH1 HSPB8 TRMT10C PLSCR1 DDN SIAH2 KPNA1 SLC3A2 CCNB1 SV2A ATL3 FADS2 PLK2 CHKA DCBLD2
DVL3 PAPOLA PFN2 WARS1 HOXA11 ATP1B3 PIGX BMP5 PPP2R5C ALDH6A1 CEP70 TBC1D23 EPHA7 OCLN FTL B3GALNT1 BAG1 IGF2BP2 RPL35A SELENOT IFI30 STYXL1 RAB7A BACE1 LAMB1
COPG1 VAMP8 DMKN SMARCA1 CA12 APLP2 PYGL CD59 FNDC3B SORL1 YEATS2 CIP2A PLOD2 CDCA7L SEC62 NUMB YAP1 SLC7A5 LMLN PICALM ZDHHC20 ZBTB38 NLN CMSS1 GFM2
CLDND1 DNAJC13 PPHLN1 STOM PPP1R2 HIF1A CAVIN1 MLKL TAF9 NAA50 TFG ST7 ATP6V1A LGALS3 ACAD9 SNX4 FADS1 XPO4 NEDD4L NONO POGLUT3 HMCES HPS4 MTREX NCBP1
ATR TARS1 PBX3 ATP2B1 PDCD10 RPL39L FBXW8 KDM5B NQO1 COPB2 ABCC5 ABHD10 HLTF TRIM59 ARMCX2 HPS3 SP100 WWTR1 FXR1 ARL13B XK TMCO4 SLC25A36 TRIM14 ATP2C1
MGST1 DCUN1D1 COMMD2 FARP1 CDKN3 SOSTDC1 ARHGAP35 ACTL6A DZIP3 CSRP1 OXCT1 BDNF SLC30A5 MICU2 PIK3R1 RUVBL1 PHF11 ARF6 PMPCB CLMP SAP18 CDC25B PARP9 SLFN12 CCDC50

Gene list: Rap2 Mediates Mechanotransduction Hippo GSE98547 1
Study: GSE98547
